# BRD-K28296557_Akt inhibitor IV_SW620_6.0_h_10.0_um

Organism: Homo sapiens
Source: Harmonizome dataset LINCS L1000 CMAP Signatures of Differentially Expressed Genes for Small Molecules
Set type: small molecule perturbation
Association: gene-small molecule associations by differential expression of gene following small molecule perturbation
Measurement: gene expression by L1000 assay

Increased expression (74):
JUNB, NR4A1, FOS, PTN, EGR1, VEGFA, IPO13, BEX4, ATF3, MMP1, KRT19, RGS5, CHI3L1, MAGEA3, VTCN1, ARHGDIA, 1060P11.3, MAN1A1, EIF1, H4C3, KLF9, MMP10, PERP, PTPRF, RGS2,
COL11A1, MYOF, ZFP36, IER2, ADM, DUSP1, DEPP1, CALD1, IGFBP5, ARID5B, SGK1, IL13RA1, SIK1, PLA2G4A, SERPINA1, GAGE3, ADAMTS1, DNM1L, YPEL5, GADD45B, PLEKHM1, CD9, MAGEA6, POSTN, JUN,
DDR1, ALDOB, LUM, BTG2, CCL2, DDIT4, TMOD1, H2BC8, TRIM2, F11R, PCK1, EFHD1, CADM1, H2BC5, EZR, RGS16, DAB2, ASPN, FOSB, GREM1, H1-2, TNNT1, HSPA1A, CCN1

Decreased expression (63):
- ABCC3 (ATP binding cassette subfamily C member 3)
- ACACA (acetyl-CoA carboxylase alpha)
- ACSL5 (acyl-CoA synthetase long chain family member 5)
- ADO (2-aminoethanethiol dioxygenase)
- AK1 (adenylate kinase 1)
- AP2B1 (adaptor related protein complex 2 subunit beta 1)
- ARFIP2 (ARF interacting protein 2)
- AXIN1 (axin 1)
- BLTP2 (bridge-like lipid transfer protein family member 2)
- BMI1 (BMI1 proto-oncogene, polycomb ring finger)
- CD151 (CD151 molecule (Raph blood group))
- CEACAM6 (CEA cell adhesion molecule 6)
- CTSG (cathepsin G)
- CTSH (cathepsin H)
- CXCL1 (C-X-C motif chemokine ligand 1)
- CXCL14 (C-X-C motif chemokine ligand 14)
- CXCL8 (C-X-C motif chemokine ligand 8)
- CYTL1 (cytokine like 1)
- DDX3Y (DEAD-box helicase 3 Y-linked)
- EFHD2 (EF-hand domain family member D2)
- FABP5 (fatty acid binding protein 5)
- FKBP10 (FKBP prolyl isomerase 10)
- FPGS (folylpolyglutamate synthase)
- GANAB (glucosidase II alpha subunit)
- GOLGA8H (golgin A8 family member H)
- HOMER1 (homer scaffold protein 1)
- HOPX (HOP homeobox)
- ICMT (isoprenylcysteine carboxyl methyltransferase)
- KAZN (kazrin, periplakin interacting protein)
- KCNE4 (potassium voltage-gated channel subfamily E regulatory subunit 4)
- KIAA0485
- LGALS3BP (galectin 3 binding protein)
- LRRFIP1 (LRR binding FLII interacting protein 1)
- MARCKS (myristoylated alanine rich protein kinase C substrate)
- ME1 (malic enzyme 1)
- MLEC (malectin)
- NFIB (nuclear factor I B)
- NPY (neuropeptide Y)
- PDS5A (PDS5 cohesin associated factor A)
- POLR2L (RNA polymerase II, I and III subunit L)
- PPP2R3C (protein phosphatase 2 regulatory subunit B''gamma)
- PROM1 (prominin 1)
- PTDSS1 (phosphatidylserine synthase 1)
- QSOX1 (quiescin sulfhydryl oxidase 1)
- RERE (arginine-glutamic acid dipeptide repeats)
- RPL36 (ribosomal protein L36)
- RPS26 (ribosomal protein S26)
- RRBP1 (ribosome binding protein 1)
- S100P (S100 calcium binding protein P)
- SLC7A1 (solute carrier family 7 member 1)
- SLC7A11 (solute carrier family 7 member 11)
- SPEN (spen family transcriptional repressor)
- TALDO1 (transaldolase 1)
- TCN1 (transcobalamin 1)
- TESC (tescalcin)
- TGFBR2 (transforming growth factor beta receptor 2)
- TGOLN2 (trans-golgi network protein 2)
- TNFRSF10B (TNF receptor superfamily member 10b)
- TSPAN8 (tetraspanin 8)
- TXLNA (taxilin alpha)
- UBR4 (ubiquitin protein ligase E3 component n-recognin 4)
- WIPF2 (WAS/WASL interacting protein family member 2)
- ZMYM2 (zinc finger MYM-type containing 2)
